Organism: Homo sapiens
Source: Harmonizome dataset Carcinogenome Chemical Perturbation Carcinogenicity Signatures
Set type: small molecule perturbation
Association: gene-small molecule perturbation associations by differential expression of gene following small molecule perturbation
Measurement: gene expression by L1000 assay

Increased expression (6):
ST3GAL5, MYBL2, CHN1, DHDDS, UBE2A, UFD1

Decreased expression (4):
- EIF5 (eukaryotic translation initiation factor 5)
- RAB4A (RAB4A, member RAS oncogene family)
- PECR (peroxisomal trans-2-enoyl-CoA reductase)
- FBXL12 (F-box and leucine rich repeat protein 12)

Gene set: CRCGN015_HEPG2_48H:L12
resorcinol 10.81 um perturbation at 48 h in HEPG2 (Carcinogenome)
